clioquinol
Homo sapiens, DSigDB

Evidence: expression signature from Connectivity Map microarrays

Down in HL60 cells (2):
CMAHP, MS4A6A

Up in HL60 cells (23):
ATF3, ATP2B1, HCAR3, IFIT1, IL1B, IL24, IRF9, LINC00273, MT1E, MT1F, MT1G, MT1H, MT1HL1, MT1M, MT1P3, MT1X, MT2A, MX1, PHLDA1, PTGS2, SERPINB2, TEX14, THBS1

Up in MCF7 cells (17):
ATF3, CHAC1, CYP1A1, CYP1B1, DDIT4, DLX2, EGR1, GDF15, HMOX1, MT1F, MT1G, MT1H, MT1HL1, MT1P3, MT1X, MT2A, SLC7A11

Up in PC3 cells (49):
IFI44 H3C6 CHAC1 IRF9 STC2 IFIT3 MT1F PMAIP1 ZC3HAV1 MT1P3 H2AC7 ATF3 SLC7A11 H3C10 OASL CYP1A1 H3C7 PPP1R15A H3C8 SQSTM1 IFIT2 HSPA6 MX1 H3C3 HMOX1
PTGS2 MT1H MT2A H3C11 MT1X SLC30A1 CXCL2 OAS1 H3C4 IFIT1 MT1E DLX2 H3C2 MT1M H3C1 IL24 IL33R CYP1B1 ARC MT1G H3C12 TIPARP EGR1 MT1HL1
